CPC014 MCF7 24H-BRD-K19220233-10.0
Homo sapiens, Enrichr library LINCS L1000 Chem Pert

Set type: genes differentially expressed after treatment with a drug or compound
Resource: https://clue.io/

Up-regulated or higher (132):
ACAA2, APBA1, APOBEC3A, ARHGAP19, ARHGAP22, ARIH1, ASAP2, BICD2, C1orf35, CACNA1I, CAD, CALU, CAPN10, CCL17, CEP68, CLCNKB, CLOCK, CLU, COCH, COPS7B, COPS8, COPZ1, CYP1A2, CYP51A1, DICER1,
DKFZP434A062, DMWD, DTX2, ENSA, EPOR, GOLGA2, GZMK, HACL2, HAX1, HBB, HMGA2, HSPG2, HUNK, HUS1, IBTK, ID3, ID4, IDH3A, IDH3B, IDH3G, IFNA14, IFNW1, IGF2R, IL20RA, IMPG1,
INF2, INPP5D, ITGB3, KAT8, KAZALD1, KCNA3, KCNJ3, KCTD7, KDM4A, KIF15, KRIT1, LAIR2, LDLRAP1, LGR4, LHFPL6, LIMCH1, LOC145678, MAP2K2, MAP4K5, MAPRE3, MEIS3P1, MIA2, MPP3, MSX1, MT1G,
MTCL1, MTMR7, MVB12B, NBR1, NCK1, NCR3, NEU2, NOS2, NOX4, NOX5, NPAS2, NPHP4, NPM1, NPR2, NPR3, NR0B1, NRXN3, NTRK2, OLFML2B, P2RY14, P2RY2, PATJ, PNOC, POU3F2, PPAN,
PPFIBP2, PPIA, PPP6R1, PRKG1, PRPF18, PRR16, PTMA, PUS7L, RAB14, RASGRP2, RBCK1, RTN3, SHTN1, SLC14A2, SULT1E1, SYNRG, TBC1D1, TBXA2R, TDRD3, TEAD3, TMEM62, ULK2, WFDC8, ZBTB24, ZNF512B,
ZNF783, ZNF787, ZNF79, ZNHIT2, ZNHIT3, ZNHIT6, ZWILCH

Down-regulated or lower (123):
- FTCD (formimidoyltransferase cyclodeaminase)
- ABLIM1 (actin binding LIM protein 1)
- ELF5 (E74 like ETS transcription factor 5)
- CASP3 (caspase 3)
- GSTA4 (glutathione S-transferase alpha 4)
- ELAVL1 (ELAV like RNA binding protein 1)
- COQ8B (coenzyme Q8B)
- TIMM17B (translocase of inner mitochondrial membrane 17B)
- DNAJA3 (DnaJ heat shock protein family (Hsp40) member A3)
- HEG1 (heart development protein with EGF like domains 1)
- ATXN7L1 (ataxin 7 like 1)
- CRYZ (crystallin zeta)
- ADCY10 (adenylate cyclase 10)
- CMKLR1 (chemerin chemokine-like receptor 1)
- SPAG7 (sperm associated antigen 7)
- STAT5B (signal transducer and activator of transcription 5B)
- ACAT1 (acetyl-CoA acetyltransferase 1)
- USP14 (ubiquitin specific peptidase 14)
- TSPAN3 (tetraspanin 3)
- ARG2 (arginase 2)
- NALF2 (NALCN channel auxiliary factor 2)
- GPR65 (G protein-coupled receptor 65)
- SLC25A14 (solute carrier family 25 member 14)
- BTG3 (BTG anti-proliferation factor 3)
- FUBP1 (far upstream element binding protein 1)
- CENPN (centromere protein N)
- PSMD2 (proteasome 26S subunit ubiquitin receptor, non-ATPase 2)
- AGK (acylglycerol kinase)
- MNAT1 (MNAT1 component of CDK activating kinase)
- ABCG1 (ATP binding cassette subfamily G member 1)
- NUSAP1 (nucleolar and spindle associated protein 1)
- CEP83 (centrosomal protein 83)
- CACNA1I (calcium voltage-gated channel subunit alpha1 I)
- DAXX (death domain associated protein)
- ANKRD36BP2 (ankyrin repeat domain 36B pseudogene 2)
- CHI3L1 (chitinase 3 like 1)
- ATP2C1 (ATPase secretory pathway Ca2+ transporting 1)
- CASKIN2 (CASK interacting protein 2)
- CCHCR1 (coiled-coil alpha-helical rod protein 1)
- OXA1L (OXA1L mitochondrial inner membrane insertase)
- ARHGAP28 (Rho GTPase activating protein 28)
- GALNT2 (polypeptide N-acetylgalactosaminyltransferase 2)
- HIKESHI (heat shock protein nuclear import factor hikeshi)
- CNOT4 (CCR4-NOT transcription complex subunit 4)
- DDX19A (DEAD-box helicase 19A)
- EXOC3 (exocyst complex component 3)
- ACTG1 (actin gamma 1)
- INPP1 (inositol polyphosphate-1-phosphatase)
- GPR161 (G protein-coupled receptor 161)
- CAPRIN1 (cell cycle associated protein 1)
- ESRRA (estrogen related receptor alpha)
- TMCO1 (transmembrane and coiled-coil domains 1)
- CHD3 (chromodomain helicase DNA binding protein 3)
- CD86 (CD86 molecule)
- IFNA2 (interferon alpha 2)
- CIAO3 (cytosolic iron-sulfur assembly component 3)
- SCP2 (sterol carrier protein 2)
- RAB11B (RAB11B, member RAS oncogene family)
- CALM1 (calmodulin 1)
- HAND2 (heart and neural crest derivatives expressed 2)
- HTR3B (5-hydroxytryptamine receptor 3B)
- JADE2 (jade family PHD finger 2)
- HPRT1 (hypoxanthine phosphoribosyltransferase 1)
- CAPNS1 (calpain small subunit 1)
- CLCN7 (Cl-/H+ antiporter 7)
- GFER (growth factor, augmenter of liver regeneration)
- EEF1D (eukaryotic translation elongation factor 1 delta)
- GFI1B (growth factor independent 1B transcriptional repressor)
- HEBP1 (heme binding protein 1)
- DEGS1 (delta 4-desaturase, sphingolipid 1)
- CHMP6 (charged multivesicular body protein 6)
- ARL6IP4 (ARF like GTPase 6 interacting protein 4)
- ANXA5 (annexin A5)
- APBB2 (amyloid beta precursor protein binding family B member 2)
- CAT (catalase)
- BECN1 (beclin 1)
- HLTF (helicase like transcription factor)
- CDV3 (CDV3 homolog)
- ERAP1 (endoplasmic reticulum aminopeptidase 1)
- C1GALT1 (core 1 synthase, glycoprotein-N-acetylgalactosamine 3-beta-galactosyltransferase 1)
- FKBP4 (FKBP prolyl isomerase 4)
- FBXW7 (F-box and WD repeat domain containing 7)
- FAM186A (family with sequence similarity 186 member A)
- ACTC1 (actin alpha cardiac muscle 1)
- GRB10 (growth factor receptor bound protein 10)
- ARIH2 (ariadne RBR E3 ubiquitin protein ligase 2)
- TMEM97 (transmembrane protein 97)
- FOXA2 (forkhead box A2)
- LIPA (lipase A, lysosomal acid type)
- AGRP (agouti related neuropeptide)
- CCND3 (cyclin D3)
- TIMP2 (TIMP metallopeptidase inhibitor 2)
- FBXO11 (F-box protein 11)
- CCL5 (C-C motif chemokine ligand 5)
- FAM193A (family with sequence similarity 193 member A)
- FGFR2 (fibroblast growth factor receptor 2)
- JMJD6 (jumonji domain containing 6, arginine demethylase and lysine hydroxylase)
- RHOV (ras homolog family member V)
- BABAM2 (BRISC and BRCA1 A complex member 2)
- MYL9 (myosin light chain 9)
- MROH7 (maestro heat like repeat family member 7)
- FEZ2 (fasciculation and elongation protein zeta 2)
- ESS2 (ess-2 spliceosome associated protein)
- DSP (desmoplakin)
- GBE1 (1,4-alpha-glucan branching enzyme 1)
- GGTLC2 (gamma-glutamyltransferase light chain 2)
- PGRMC1 (progesterone receptor membrane component 1)
- COPB2 (coat protein complex I subunit beta 2)
- CA12 (carbonic anhydrase 12)
- ATP6V1D (ATPase H+ transporting V1 subunit D)
- POP4 (POP4 ribonuclease P/MRP subunit)
- ASMT (acetylserotonin O-methyltransferase)
- FBRS (fibrosin)
- ADGRG3 (adhesion G protein-coupled receptor G3)
- DENND3 (DENN domain containing 3)
- CASP10 (caspase 10)
- APEH (acylaminoacyl-peptide hydrolase)
- HROB (homologous recombination factor with OB-fold)
- GPRC5B (G protein-coupled receptor class C group 5 member B)
- CENPM (centromere protein M)
- ANXA11 (annexin A11)
- CFLAR (CASP8 and FADD like apoptosis regulator)
- BTC (betacellulin)
